# PANX1

Organism: Homo sapiens
Source: Harmonizome dataset LINCS L1000 CMAP CRISPR Knockout Consensus Signatures
Set type: gene perturbation
Association: gene-gene associations by differential expression of gene A following perturbation of gene B
Measurement: gene expression by L1000 assay

pannexin 1. The protein encoded by this gene belongs to the innexin family. Innexin family members are the structural components of gap junctions. This protein and pannexin 2 are abundantly expressed in central nerve system (CNS) and are coexpressed in various neuronal populations. Studies in Xenopus oocytes suggest that this protein alone and in combination with pannexin 2 may form cell type-specific gap junctions with distinct properties. [provided by RefSeq, Jul 2008] (NCBI Entrez Gene Database, 24145)

Increased expression (249):
GNAS, LEF1, PRKCA, AGR2, RPS4Y1, TGFBI, PLAT, TLE4, PCOLCE, KCNN2, TFF1, MATN2, TSPYL5, NID2, OLFM4, DLK1, XYLT1, TGM2, RUBCNL, TSPAN8, IGFBP4, COCH, S100P, FBXO21, TFF3,
NELL2, LAMP5, MAGEA3, NAP1L3, ATP2A2, LAMB1, TCN1, MARCKSL1, TRIB2, SYNM, ALDH1A3, GALC, TMX4, MMP1, MAGEA12, SRPX, TNC, TBX3, SLCO1B3, MYBPC1, MAGED1, SOX11, PDGFC, SPRY2, SERPINF1,
KRT19, NR2F1, FKBP10, CBX5, GSPT2, CSGALNACT1, COL5A2, GOLGA8A, LGR5, PBX1, COLEC12, IL13RA2, PDE10A, ZNF106, KDM5D, EIF1AY, COL6A2, CRISPLD2, CHPT1, PTCH1, ZBTB18, RFC5, LMNB1, PKIA, CNPY3,
SVIL, TWIST1, LXN, FCGR2A, PLXNA1, SLC19A2, RGS4, NUDT11, SEMA5A, NHS, TCAF1, EMILIN1, PRAME, WSB2, SORD, CENPE, PTP4A2, MUC5B, PASK, ARHGAP6, COL6A3, TNS3, PENK, WT1, TIMP3,
UTP14A, TTN, MAF, TSPAN13, NUP107, ID1, QPCT, PURA, ST8SIA1, COL16A1, DBF4, SEMA3C, TLCD3A, CKM, SRGN, HNRNPA2B1, F5, SATB2, TCF4, MYH2, EYA1, SLC16A4, IGFBP5, RAC1, RELB,
PRR16, ABCC4, MGP, HGF, GUSB, KRT13, TNNI2, KLK2, AEBP1, MPPED2, CYP1B1, SUCLG2, SPARC, CDH11, NIPSNAP2, TBC1D4, HOMER1, RCAN1, BID, GNMT, ZSCAN18, KLHL41, FUCA1, PDGFRA, SERINC5,
MSLN, ALDH5A1, HDAC1, C5AR1, SACS, ENC1, KRR1, SSH1, RNF128, LAMA4, BMP7, HS3ST1, MLF1, PLCB4, WDR6, TBC1D31, LRP8, NEBL, ELN, RLIG1, MSL1, PPP3CA, TGFB3, PCYOX1L, TIMP1,
CYTL1, LDB2, MMP16, CBFB, PMP22, FABP5, EFHD2, KBTBD2, ZMIZ1, CD302, BEX1, MCCC2, PCDH9, HERC2, DPYSL3, HAS2, PTN, PFKM, LYZ, TENM4, SIDT2, ZFC3H1, DYNLL1, DES, CSRP3,
TRRAP, SNAI2, PITX1, HNRNPR, SCD5, ACTN2, CHN1, PRPS2, ALOX5, TNPO1, HMGN1, CDC7, TLR4, LSAMP, CDH2, EFNB2, NME4, SLBP, CTSZ, NUP50, AKAP7, CYP4F3, CTPS1, MYL2, PDLIM1,
LRRC17, TMEM158, CXCL8, ISLR, ZNF532, P3H2, FGFR3, DPY19L2P2, PRKD1, STC2, SLC25A15, HMMR, COL6A1, PRKDC, SIM2, CCNG1, TCTA, CDH17, TESC, HEPH, CIAPIN1, LGALS4, CCNB1, USP7

Decreased expression (249):
IFI27 MT1E CITED2 ISG15 TUBB2A PDZK1IP1 EIF5A CD59 KLF6 ATF3 CLU VTCN1 KLK5 MAL SCGB2A1 CAV1 CXCL14 FOLR1 SNAP25 SDC1 CRYAB LGALS1 BSG CASP10 MT1F
IFITM1 IFI6 HOMER3 MT1G F3 ADM CRABP2 CRK CA2 TNFSF10 SERPINB2 EFNA1 MT1HL1 CP IL32 TUFT1 H2BC5 HSPB1 CGA DUSP5 XIC RNF167 CXCL10 DEFB1 MRPS16
RBPMS CRIP1 AKR1C3 LTF CPM TUBA4A DHDDS IFITM2 CDKN1A SLC34A2 ZIC1 CCL8 NRIP3 ADH1B SLPI GPX3 AKR1C1 ASRGL1 HOXB2 GUSBP3 SLC16A1 MS4A12 CA4 TUBB3 CAV2
PSAP IFIT3 SF3B5 CTSS RARRES2 VNN1 C3 HSPA8 TIMM22 BBOX1 RSL1D1 EMX2 ABHD6 DAD1 DPP4 YME1L1 MT1H AQP8 AMOTL2 HLA-E AOX1 DHRS9 FSCN1 UPP1 IFI44L
PALMD GUK1 DEPP1 PLAAT4 IER2 PMM2 TXNIP DSTN GBA3 AKR1C2 WDR45B GHITM H2AC25 CLDN8 PPP1R15A KDSR CCP110 RMND1 MZB1 OXA1L P4HB FTH1 EXPH5 GOT1 KLK7
SCGB1D2 PRG2 RGCC PON3 AK4 NVL IFITM3 WFDC2 SIRT7 SMPDL3A KRT23 TUBB4B SPTSSA RHOD CCN5 ACKR3 TMEM14B RBM3 STMN2 RPL10 DDIT4 EMC3 CISH TCF7L2 SAT1
CARHSP1 ZNF91 ESR1 H2AC6 KLK10 RIOK3 ATP8B1 INA PELI1 MFAP5 ASPA CASP2 CWH43 ECHDC3 MCAM HLA-F RAB11FIP1 ANXA2P2 GALNT6 PTHLH CYB5A RFNG NPIPB3 OSBPL1A NPR3
SHMT1 DAZAP2 GDE1 DHRS1 SLC15A2 IRF6 CMAHP IL18 GADD45G EZR CTSD COL4A5 TOX4 MICB BST2 RAP1GAP2 ITPRID2 ELP3 CLCA4 CERS2 S100A8 CDA MVP GUCA2B YIPF5
PLEKHA1 VPS72 KLK8 LST1 CTDSPL LGALS2 NARF CASP1 CEP170B LIMA1 CFB HOPX REEP5 BHMT2 CXCR4 ANO10 RB1 AHNAK2 GPX4 PAX6 SDC4 IFIH1 PXDC1 PPP2CB ABCA8
PCYOX1 STX3 TUBA4B MYO6 SERPINA5 MPO HAL SORT1 CCNG2 FADS3 MXI1 RPS5 PTPRCAP TRAM1 AGTR1 ATP6V1B2 CDS1 NKG7 SOWAHC SLC6A3 ATG4A ORM1 SOD2 TEX10

Link: https://ncbi.nlm.nih.gov/gene/24145
